VIPR1
Homo sapiens, Harmonizome dataset CM4AI KOLF21J CRISPRi Gene Perturbation Atlas

vasoactive intestinal peptide receptor 1. This gene encodes a receptor for vasoactive intestinal peptide, a small neuropeptide. Vasoactive intestinal peptide is involved in smooth muscle relaxation, exocrine and endocrine secretion, and water and ion flux in lung and intestinal epithelia. Its actions are effected through integral membrane receptors associated with a guanine nucleotide binding protein which activates adenylate cyclase. Several transcript variants encoding different isoforms have been found for this gene. [provided by RefSeq, Oct 2011] (NCBI Entrez Gene Database, 7433)

Set type: gene perturbation
Association: gene-gene perturbation associations by differential expression of gene A following perturbation of gene B
Measurement: gene expression by RNA-seq

Increased expression (259):
EYA4 IFIT1 GHRHR TUBA4B TSR3 NOD2 PTPN22 P2RX7 MOB3C ARMC12 CNGB3 GABRA1 EPHX4 UCP1 EXOC3L1 MYOC OAZ3 SLC6A17 ZNF662 UTP6 SERPIND1 HBZ LONRF3 PDGFRA SLC44A4
MS4A4A NPIPB15 AGA-DT SLC1A2 ATP1A4 PCDHGB1 ZMPSTE24 KCNJ12 LRRC55 ARHGAP36 HES7 SLC26A1 OR10A2 HORMAD2 AIFM3 SLC6A1 MAP3K7CL TPX2 ZNF492 SLC5A9 IZUMO3 SCOC NUDT5 ALPK2 LRG1
TNS3 RGPD8 PARP10 F9 CCDC38 TMEM121 PNOC CRYGB PRDM12 BCR TNFRSF9 CXCL1 ANKRD12 NOL3 XCL1 TUBB1 TUBB8 ADH1C SSTR3 CIITA KCNMB1 LYZL6 TCAF2 FAM221B GALR3
C17orf114 ADRB1 PROC PROZ LY6K IMPG2 SELL PCCA LTB NPIPB7 HAL SAMD11 PGA5 SPEGNB CEACAM8 MINDY4B H2BC3 CCDC190 RNF227 TAFA3 RTL5 PLAAT4 SPOUT1 OTOF ALX1
SPEM1 KRT86 YTHDF1 BARX1 SEMA3G TLE6 LIPC ATP13A5 DNAI1 ELAVL4 RRP36 TBX20 LOC124900192 GPR75 HLX FAM90A26 RCOR1 TMIE VIT MYH15 NHLRC4 GGACT NPIPB9 CXCL16 TMEM233
NR1I2 CD48 ZSWIM4 FAM43A TRIM60 PTGDR2 INHBC VCX DACT3 TREH CBX8 KCTD21 ENTPD2 TTC9B PCDHGA2 XK HSCB SERPINA6 MAPK6 RRH PPP1R14C WFDC6 KLF8 STAT6 EBF4
KCNK7 PRKACG C11orf16 CTAGE15 UBQLNL OTC AQP3 CXCR5 TIGD3 MAP3K19 CER1 P2RX1 PENK RAB27A CLEC1A NMBR MSMP PLA2G2C ESPNL MEIS2 CASQ1 MAP1A SGSM3 MZB1 GPR62
GPR61 FBXO47 MDGA1 UTS2B CHIT1 MXRA5 FAM91A1 ANKRD53 GDPD3 MAGED4B CHCHD4 PLAC8 IP6K3 CFB CYSRT1 RGPD5 CNTN2 EPHB3 KCNH4 ARL6IP5 ITPKA TMEM86A PRR29 RERGL KCNJ10
ADRA1B FGF4 TWIST1 HIGD1C KRTAP13-4 MAGEC3 JMJD1C DNAH8 TAS2R43 ITIH4 PF4V1 GREM2 GLT6D1 THEMIS TMEM86B DMBT1 CD177 NLRP9 ABHD17B ATG4A TBPL2 DES BIN2 CEACAM16 KMO
PTGDR CHRNB3 ANKRD33 SPX PIK3C2G CROCC2 TECRL ZC3H18 G3BP1 HYOU1 CDC42SE1 PPP1R12C ARL6IP4 STT3A CDK19 RRAGB SYTL1 EIF2D CDIPT GLRX PSD FABP6 BORCS6 SLC25A12 RNF14
TMA7 GRTP1 LANCL1 NOP9 RPS29 ETS2 PPFIA3 NCR3LG1 DDA1

Decreased expression (134):
- CRYZL2P-SEC16B (CRYZL2P-SEC16B readthrough)
- ADCK5 (aarF domain containing kinase 5)
- TMEM240 (transmembrane protein 240)
- MKX (mohawk homeobox)
- INPP4B (inositol polyphosphate-4-phosphatase type II B)
- SNX22 (sorting nexin 22)
- SPSB4 (splA/ryanodine receptor domain and SOCS box containing 4)
- IL6R (interleukin 6 receptor)
- DAAM2 (dishevelled associated activator of morphogenesis 2)
- COL13A1 (collagen type XIII alpha 1 chain)
- FBXL14 (F-box and leucine rich repeat protein 14)
- CACNG6 (calcium voltage-gated channel auxiliary subunit gamma 6)
- TRABD (TraB domain containing)
- PLA2G15 (phospholipase A2 group XV)
- GPR20 (G protein-coupled receptor 20)
- SPESP1 (sperm equatorial segment protein 1)
- MBLAC1 (metallo-beta-lactamase domain containing 1)
- B3GNT4 (UDP-GlcNAc:betaGal beta-1,3-N-acetylglucosaminyltransferase 4)
- CNDP1 (carnosine dipeptidase 1)
- HAVCR2 (hepatitis A virus cellular receptor 2)
- UBE2T (ubiquitin conjugating enzyme E2 T)
- CENPW (centromere protein W)
- RPL34 (ribosomal protein L34)
- MBTPS1 (membrane bound transcription factor peptidase, site 1)
- NECAP2 (NECAP endocytosis associated 2)
- TIMMDC1 (translocase of inner mitochondrial membrane domain containing 1)
- FBN2 (fibrillin 2)
- SPN (sialophorin)
- LGR6 (leucine rich repeat containing G protein-coupled receptor 6)
- COL15A1 (collagen type XV alpha 1 chain)
- CRB3 (crumbs cell polarity complex component 3)
- SERPINA10 (serpin family A member 10)
- FARP1 (FERM, ARH/RhoGEF and pleckstrin domain protein 1)
- PRKCD (protein kinase C delta)
- HNRNPA2B1 (heterogeneous nuclear ribonucleoprotein A2/B1)
- BEST4 (bestrophin 4)
- RPS27A (ribosomal protein S27a)
- XKR7 (XK related 7)
- ZSCAN31 (zinc finger and SCAN domain containing 31)
- ATPSCKMT (ATP synthase c subunit lysine N-methyltransferase)
- EPOP (elongin BC and polycomb repressive complex 2 associated protein)
- LYSMD1 (LysM domain containing 1)
- TRIM69 (tripartite motif containing 69)
- C5orf58 (chromosome 5 open reading frame 58)
- SLC26A7 (solute carrier family 26 member 7)
- NETO1 (neuropilin and tolloid like 1)
- C1orf53 (chromosome 1 open reading frame 53)
- SLC5A2 (solute carrier family 5 member 2)
- PIGH (phosphatidylinositol glycan anchor biosynthesis class H)
- SLC22A16 (solute carrier family 22 member 16)
- SMPDL3A (sphingomyelin phosphodiesterase acid like 3A)
- MICAL1 (microtubule associated monooxygenase, calponin and LIM domain containing 1)
- FOXD1 (forkhead box D1)
- SEPTIN9 (septin 9)
- SMCO2 (single-pass membrane protein with coiled-coil domains 2)
- SLC36A4 (solute carrier family 36 member 4)
- P2RY13 (purinergic receptor P2Y13)
- ST6GAL2 (ST6 beta-galactoside alpha-2,6-sialyltransferase 2)
- TDRD12 (tudor domain containing 12)
- AMOTL1 (angiomotin like 1)
- EVA1C (eva-1 homolog C)
- PXMP4 (peroxisomal membrane protein 4)
- IKBKG (inhibitor of nuclear factor kappa B kinase regulatory subunit gamma)
- ALPK3 (alpha kinase 3)
- TRAPPC3 (trafficking protein particle complex subunit 3)
- KCNT2 (potassium sodium-activated channel subfamily T member 2)
- RNF121 (ring finger protein 121)
- PRH1-TAS2R14 (PRH1-TAS2R14 readthrough)
- UPK1B (uroplakin 1B)
- NPM2 (nucleophosmin/nucleoplasmin 2)
- NKAIN2 (sodium/potassium transporting ATPase interacting 2)
- GLIPR1 (GLI pathogenesis related 1)
- RAPGEF5 (Rap guanine nucleotide exchange factor 5)
- GPHA2 (glycoprotein hormone subunit alpha 2)
- FRYL (FRY like transcription coactivator)
- STRA6 (signaling receptor and transporter of retinol STRA6)
- AGAP5 (ArfGAP with GTPase domain, ankyrin repeat and PH domain 5)
- ALAS2 (5'-aminolevulinate synthase 2)
- ME3 (malic enzyme 3)
- SCN3B (sodium voltage-gated channel beta subunit 3)
- MAFK (MAF bZIP transcription factor K)
- FBRS (fibrosin)
- TFCP2L1 (transcription factor CP2 like 1)
- FADS1 (fatty acid desaturase 1)
- HMOX2 (heme oxygenase 2)
- ADAMTS17 (ADAM metallopeptidase with thrombospondin type 1 motif 17)
- CCNY (cyclin Y)
- KIF14 (kinesin family member 14)
- R3HDM4 (R3H domain containing 4)
- DDX5 (DEAD-box helicase 5)
- MYH11 (myosin heavy chain 11)
- NHLRC2 (NHL repeat containing 2)
- ZNF699 (zinc finger protein 699)
- CYP1B1 (cytochrome P450 family 1 subfamily B member 1)
- PHF21B (PHD finger protein 21B)
- SERINC1 (serine incorporator 1)
- H4C4 (H4 clustered histone 4)
- PIK3CB (phosphatidylinositol-4,5-bisphosphate 3-kinase catalytic subunit beta)
- WDR49 (WD repeat domain 49)
- ZNF266 (zinc finger protein 266)
- NPC2 (NPC intracellular cholesterol transporter 2)
- TCEAL2 (transcription elongation factor A like 2)
- CITED2 (Cbp/p300 interacting transactivator with ED-rich tail 2)
- IRS1 (insulin receptor substrate 1)
- CIP2A (cellular inhibitor of PP2A)
- ETHE1 (ETHE1 persulfide dioxygenase)
- PCYT2 (phosphate cytidylyltransferase 2, ethanolamine)
- TEAD3 (TEA domain transcription factor 3)
- ZNF292 (zinc finger protein 292)
- LMNB1 (lamin B1)
- DHX57 (DExH-box helicase 57)
- RIPOR2 (RHO family interacting cell polarization regulator 2)
- DFFA (DNA fragmentation factor subunit alpha)
- TMUB1 (transmembrane and ubiquitin like domain containing 1)
- HSPA12B (heat shock protein family A (Hsp70) member 12B)
- TAFA5 (TAFA chemokine like family member 5)
- VPS35L (VPS35 endosomal protein sorting factor like)
- LAMA4 (laminin subunit alpha 4)
- KCTD13 (potassium channel tetramerization domain containing 13)
- FGFR3 (fibroblast growth factor receptor 3)
- ACKR4 (atypical chemokine receptor 4)
- RSPO2 (R-spondin 2)
- PLEKHG4 (pleckstrin homology and RhoGEF domain containing G4)
- GALNT18 (polypeptide N-acetylgalactosaminyltransferase 18)
- FILIP1L (filamin A interacting protein 1 like)
- SMIM10L2A (small integral membrane protein 10 like 2A)
- ADRA1A (adrenoceptor alpha 1A)
- KLK1 (kallikrein 1)
- TSLIG3C (tRNA splicing ligase complex subunit 3C)
- UTP20 (UTP20 small subunit processome component)
- RACGAP1 (Rac GTPase activating protein 1)
- STUM (stum, mechanosensory transduction mediator homolog)
- IFIT3 (interferon induced protein with tetratricopeptide repeats 3)
- THAP4 (THAP domain containing 4)
